Purvalanol
Homo sapiens, Enrichr library Proteomics Drug Atlas 2023

Set type: proteins whose abundance changes after treatment with a compound
Resource: https://www.nature.com/articles/s41587-022-01539-0

Up-regulated or higher (143):
CDC25B, ZNF544, MIIP, HFE, ZC3H14, ZNF776, KLHL8, PKHD1L1, TMEM184A, SPATA33, NXT1, APLF, OMA1, JRKL, DNAH1, TMEM222, PROSER1, FAM135A, ARHGEF39, IGFBP2, RFXANK, GHDC, GALNT5, TDG, RABGAP1L,
FBXW4, PPTC7, ZBED5, FGF2, ZNF57, ZNF692, ALG12, TMEM200A, ERVK3-1, CCNQ, MSLN, ZNF337, ZNF428, MARCHF6, CEP68, GLRX5, SLC25A16, IER5L, OSTF1, BRWD3, EREG, PLA2G6, ABCA13, ZNRF2, SLC6A17,
ZSCAN29, MCUR1, CCDC77, CDKN1B, SYDE1, SCAP, ZNF616, CCNG1, CDK14, PPHLN1, RBP1, PSEN2, CRLF1, MIB2, PAN2, ARG2, CENPH, RUNX3, PKD2, GPBP1, BLOC1S3, TGFB1I1, MBP, ADK, JPT1,
SESN2, PRR36, SCLT1, NDEL1, ZNF503, CAMTA2, PTPRB, GEMIN2, CCN3, SLC6A8, ZFP64, PIWIL2, AFF3, MOCOS, FGFR4, TRPM4, SPAG17, AGFG2, ZNF91, ZFHX3, ARHGAP23, GUSB, RALGAPB, METTL9, CARD8,
TRMT44, MROH6, USP43, SHANK2, TIMM10, MIDN, CASP9, ATG4C, AXIN2, IRF3, PLEKHG4, SVIP, BLOC1S2, PRDM16, SATB1, TPGS2, ZNF669, TIMP3, IMPA2, ANKS6, SS18L1, ARHGAP44, DIABLO, MED10, SMARCD3,
SYNGAP1, NR1D2, MITD1, UBL7, ZWINT, RASSF3, PTPRD, VMA22, FAM20C, HEATR5B, WDR24, ATF6B, RAB27B, CCT6B, PBX3, ELFN1, DOK1, DUSP22

Down-regulated or lower (141):
B4GALT1, ANKRD22, MUTYH, RPS6KA2, SLC67A1, TM7SF3, INVS, HAPLN3, CINP, BRF2, MDM2, CYB5D2, IFIH1, ATP5F1E, SLC35A4, KLHDC3, PRICKLE3, TRIM15, NEIL1, PABPC1, DPY19L2, ZFAND3, KLHL12, LMBRD1, PPP1R2,
EIF2B4, ATXN1, EPHA4, PAFAH2, RUSC2, CLASP1, TNFRSF21, SOX13, PAQR7, IQCE, CYP2U1, CBLB, ZNF107, CDC42SE2, GM2A, LTBP1, ARID5B, CCDC138, ZNF518B, SLC2A13, TTYH3, HOXB4, CNTLN, TP73, TNK2,
NSUN3, TDRKH, ARHGEF3, CAMK1, ACTBL2, CD320, PTTG1IP, GMCL2, CD63, RCBTB1, SAMD8, RNF141, IFFO2, KLK7, RAET1G, SNTB1, KDELR2, ANO10, BBS7, NAPEPLD, ABCF1, PICK1, KCTD2, SOS2, SLC25A52,
MCF2L, RARA, FBXO33, SDCBP, GALNT4, FBXL20, TNNC2, LGALSL, DTNB, GBA2, NT5C3B, ALG11, NUDT6, CDC37, LARGE2, NDUFB3, SYNE4, GRHL1, TAF4B, STARD3NL, BTN2A1, SKIL, PRXL2A, ADGRG1, SATB2,
PLPP6, FSIP2, MRFAP1, ANKRD54, FOXC1, FIG4, HSPH1, DUOX1, SLC15A4, MYL9, MACO1, YPEL5, WIPI2, PLAUR, IP6K2, THEM6, TMUB2, USP19, KMT2C, GALT, KCTD21, TNFRSF1A, HSPBP1, ZNF799, NRBP2,
HYAL2, FRA10AC1, TCTN3, CTDNEP1, MFGE8, PCGF3, ATG2A, CAPN5, UBE2E2, RABEP1, MFSD6, SHLD2, SGMS2, FKBP14, MED19, TSKU
